Organism: Homo sapiens
Source: Harmonizome dataset Tahoe Therapeutics Tahoe 100M Perturbation Atlas
Set type: drug perturbation
Association: gene-drug perturbation associations by differential expression of gene following drug perturbation
Measurement: gene expression by RNA-seq

Increased expression (100):
AKAP12 NAMPT TGM2 HMGA2 TANC2 HIPK2 SERPINE1 LOX ANKRD28 FTH1 SOD2 MAP4K4 ZEB2 EFNA5 FKBP5 HIF1A TRIO PELI1 IRAK3 PTPN12 FN1 ZC3H12C TLR2 MYC RAB27B
NAV2 NRCAM NRP1 SMAD3 RUNX2 GAREM1 SLC7A2 HAS2 CD44 MCL1 TBC1D8 ANGPTL4 UGP2 EPS8 SPRED1 DIP2C GPCPD1 PHLDA1 PCNX1 LPAR1 SIK3 OSMR RERE SIPA1L1 ADAM17
DNER TSC22D3 PID1 GPC6 SLC44A1 IL6ST MMAB NRG1 PPFIBP1 CD55 SRGAP1 TPST1 MAGI2 IRAK2 TFPI CUL4B TENT5A IL1R1 NEBL RNF144A ARID5B PLEKHA1 FLNB C1RL TOX2
DOCK5 GPAT3 ANKRD36 GPRC5A TGFBR2 AGFG1 TOP1 EEF1G MYO1E NPAS2 SH3RF3 SNED1 SPRED2 RNF24 HS2ST1 ATP2B1 GALNT1 ZNF638 MMP2 STRA6 ABTB2 ATP13A3 PTPN14 MEIS1 FBXO32

Decreased expression (100):
VIM, TMSB10, CXCL8, CAMK1D, HSPA5, HSP90B1, ITPR1, STC1, PTMA, TFPI2, FTL, PSD3, IGFBP3, GAPDH, EXT1, CDH13, PTGS2, LRRFIP1, NHS, ENO1, TMSB4X, RABGEF1, EIF1, DST, GOLGA4,
TPT1, IER3, SCD, S100A6, MECOM, SYT1, RPLP1, SDK1, SEMA3A, RPS8, SERPINE2, NAP1L1, PDE4D, RBMS3, GLCCI1, DDIT3, AHNAK, BTG1, CANX, RAI14, RAB1A, SLC5A3, DLG1, RPL34, MTSS1,
RPS19, GRB10, USP34, TIMP3, AGAP1, RPS24, FAM107B, MAP1B, RPS6, RPL35A, SQSTM1, KCNMA1, HSP90AB1, MEF2A, TAS2R14, FBN1, RPL31, SAMD9, HDLBP, APBB2, VCL, RPL32, RPS21, S100A10, ASPH,
PARP14, RPS29, RPL23, GFPT1, MAML3, HSP90AA1, RPLP2, B2M, SEC31A, ZSWIM6, RPL37A, RPL12, CUX1, CDK14, CYP1B1, ATP1B1, GNAS, ZNF804A, DPYD, RPL19, ASH1L, RPS25, CACNA2D3, RPS13, RPS12

Gene set: Medroxyprogesterone acetate_NCI-H1792
Medroxyprogesterone acetate perturbation in NCI-H1792 cell line (Tahoe Therapeutics)
